Gene set: CRCGN015_MCF10A.WT.HP_24H:F16
Species: Homo sapiens
Database: Harmonizome dataset Carcinogenome Chemical Perturbation Carcinogenicity Signatures
Description: oxymetholone 101.98 um perturbation at 24 h in MCF10A.WT.HP (Carcinogenome)
Set type: small molecule perturbation
Association: gene-small molecule perturbation associations by differential expression of gene following small molecule perturbation
Measurement: gene expression by L1000 assay

Increased expression (1000):
WIF1, COL11A1, HMOX1, DNAJB2, PHKG2, ITFG1, AP1G1, HSPA6, TBC1D10C, ABL2, NGRN, LIN37, DNAJB9, XIAP, TNFRSF11A, BAG3, PAF1, MTCH1, ZNF778, TERT, LOC128125814, ZNF222, ABHD4, MON1B, ARMCX5-GPRASP2,
COMP, SQSTM1, FSCN2, HSPH1, CIRSR, CRELD2, FGFR4, GPATCH2L, TP53BP2, HSPA1B, MOCS1, EGF, ANKRD37, GHR, P4HA2, MACO1, KIF26B, FOS, SLC35F5, SMIM40, ZNF254, DNAJB1, UBQLN2, GPR176, FCHO1,
HYOU1, TERF2IP, ETV6, CADM1, HIVEP1, TXNRD1, CLDN14, RASL10A, FICD, GADD45B, CDK3, PPP1R13B, BET1L, RFX3, ZNF586, PACS1, NEUROG3, ZBTB10, NUDT9, WFS1, OR1D4, ID2, IST1, SOX18, FEZF2,
EMC10, SLC2A10, ZNF345, KLC3, C6orf89, PCDHB8, MTMR10, AJAP1, GCC1, PCDHGA11, PPM1E, MLLT1, CAB39L, HDAC5, ZNF225, USP27X, ARMCX3, TMEM223, FSHR, ABCA1, SAGE1, OSBP, RNF25, ZW10, DNMT3A,
AQP8, B4GALNT1, EMSY, ZNF235, JHY, GALNS, PPP1R15A, CNNM2, CCDC28A, NPHP1, PYHIN1, TIGD6, ERO1B, COLEC10, KATNIP, CBARP, OSGIN1, WRNIP1, LGALS13, CA4, HIC1, BICRA, JUN, SLC38A12, MYRIP,
JCAD, MMP1, KLHL36, CLDN8, AIPL1, SEMA6B, CCDC121, FRMPD4, GMEB2, SLC39A7, OSBPL2, ICAM5, KMT2D, SPSB1, GPATCH1, ZNF10, NABP1, GRIA1, IGFBP3, GUCY2F, MMP13, HERPUD1, ARPIN-AP3S2, RING1, ZCCHC2,
CIAO3, ZFAND3, STIMATE, H2BC21, KDM6A, ELL, NXPE4, ARHGEF2, SNAI1, TMEM39A, USP3, CLEC5A, CYSLTR1, STON1-GTF2A1L, GPR25, H1-2, EMX1, NTN3, PODNL1, ZNF440, SMR3A, GPRASP1, LUC7L, SART1, CPLX3,
HSPA1A, LCOR, NR2C2, MEF2D, CPSF4, SCPEP1, SYT5, TLX2, VPS50, BSN, ABCC1, SOX2, AARS1, MYL9, ZNF682, PHF21A, RAP1GAP, USH2A, PRDM9, AFF4, FOXC2, ZNF350, SEPTIN4, IFNW1, DUSP8,
DNAI4, ANO2, H2BC17, ERBB4, PLCH2, ANP32D, TBCEL, CRX, ZNF331, DUSP21, TAF1C, PLPPR4, RFX4, LGI1, ZBTB3, ALOXE3, ARL4C, CTAG2, HINFP, RGCC, GUCA2A, SLC2A4, STX4, CDH9, GUCA2B,
IFNAR1, ETV3, GHSR, H1-5, RUNX1, ZNG1A, IFT54, GPR63, PTPN1, ABHD8, TMOD2, PRH1-TAS2R14, ZXDA, ACKR3, CNKSR2, IFRD1, AANAT, FBXL12, AGAP2, SHH, ARC, ZNF197, GALR2, SLC5A3, PALM,
CHIC2, MBTD1, ZNF764, TRIM49B, LMTK2, FOLH1, DCAF13, ATF3, SLC9A3, SCN3A, CNGB1, LDLRAD4, SIX6, TTC17, SORCS3, DGKE, GAGE1, BCO1, WNT6, H2BC11, CELA2B, ZNF804A, ZNF257, ZNF155, CA6,
PDXDC1, PDE6H, OSER1, AKAP9, UNC13A, TIMP2, TP73, GRIN2A, MZB1, GFOD1, GPC1, PLA2G15, UGDH, SIRT4, PSMD2, ZNF407, NEU2, GNGT1, SIX3, ESS2, CNGA3, DLGAP4, TRIM13, TAPT1, LRFN3,
MATN3, CYTH3, BRSK2, GRIK3, THPO, FAM174B, CRLF2, MAGEC3, SCRT1, LRIG2, ZNF34, PNMA3, MAGI2, KNL1, FGF8, FABP2, DLX2, MAGEA8, KRTAP2-3, NR5A1, BRAF, EIF2AK3, ZNF304, PURG, SPO11,
EDC3, ZNF549, GPR50, AMH, PPARD, ATXN2L, GNRHR, LYN, OR10J1, GRM5, CHD6, NMUR1, YIPF1, IFNA2, PSMC5, KRT12, CRYBA2, RRH, SLC26A1, SEC62, ZNF442, RLF, CAPN11, TAS2R8, CLCN6,
F2RL2, NFKBIE, ZNF214, GSDMB, EXO5, TEX13A, GTPBP10, BMP3, B3GALT5, PAX4, ZNF80, OR11A1, EN1, LINC02854, CRYBA4, FAABTP, TBR1, PPP4R4, SNAP29, RPS6KA6, NHERF2, QSER1, SLC4A1AP, RAVER2, HBP1,
HTR2C, SULF1, PITX3, B3GALT4, CCL15, DYRK3, GP6, OR10H3, CRYBA1, DAO, TRHDE, CCDC144A, OR1A2, CHRNB4, TRPM2, NPBWR2, CACNA1C, TULP1, HAO1, C2CD3, SH3BP5, MBD1, IFNA8, RCBTB2, GSC2,
NTRK1, SUPT5H, OTUD7B, ZNF157, GABRB1, DNAJB4, PEX26, ADGB, KITLG, SNTG2, TSNAXIP1, MMAB, SNX13, ZMYM5, SEMA3D, PDE6A, RUSC2, EMILIN2, RAB21, PCDHA10, ATXN3, GLRA1, H2BC3, LILRB5, CEBPG,
CYP7B1, PCDHGA9, IFNA5, VPS11, CLK3, THAP9, CTC1, PTK2B, UBXN1, INHBA, HOXB8, NEUROG2, PLIN2, RFPL1, PEX5L, NDEL1, ZNF385D, ZG16, UBR2, GPR85, GFM1, DOT1L, DGKI, ZBTB33, NHLH1,
MMP25, DNAJC28, SPANXB1, LHCGR, MAGIX, MAFG, GPR32, SLC4A5, H4C7, CHRM2, SCG3, C5AR2, GOLGA6B, RNF17, IL11, EDEM1, BAIAP3, SPHK2, AGPAT4, SLC9A2, BRMS1L, TNN, KRT83, ADAM2, SPMAP2,
MAD2L1BP, EBLN2, POU3F4, APOL5, IMPG1, EFNA2, MROH9, JMJD6, MAGEH1, TAS2R16, PPEF1, CCDC40, ENTPD7, DNAJC3, FGF5, P2RX2, KLHL18, NPY4R2, TACR3, IFNA1, PLA2R1, PRSS50, CAMTA2, OPN1MW3, ZNF674,
MAGEB3, CNOT4, ZNF821, DGKB, ATG2B, DPP4, GCNT4, CYSLTR2, NRDE2, ZNF81, RPA4, PDE6C, TBPL1, NPVF, FAM135A, ZNF613, TSPO2, PCYT1A, CNTNAP3B, SPIN2A, ZNF460, MDM4, TFIP11, POFUT2, SEPTIN5,
FRMD4A, CD200R1, OR1G1, NMBR, ANKRD44, IL33R, RAI14, ARPP21, GOSR2, PPIL6, ST8SIA3, ATP6V1C1, TRIP11, TAOK2, SCN8A, SPATA2L, ASCL2, GRK3, KCNH1, HTR1B, SLC34A1, GLRA3, FRS2, KLK14, SSX1,
STEEP1, DOCK4, OR2W1, ZNF224, RASA4B, MAP4K2, LOC102724652, SCN3B, NOP53, UBE2L6, EML1, UVRAG, MID2, FTSJ3, GRID2, KLHL24, SEL1L, WASHC5, ZNF154, ART4, GAL3ST4, ZNF780B, JADE3, RTN2, SYP,
KIAA0513, H2BC6, ADCY2, UBQLN3, MTRF1L, TBC1D22B, TLL2, OCM2, ULK1, TEX12, ZNF221, TPO, OR3A2, PPP2R5E, ITSN2, P2RX4, CFAP43, ALX4, CCNJ, ANGPTL2, ZNF286A, PYY, SAP30BP, IQSEC3, GNAT1,
P2RX3, KIF24, TRO, IMPG2, STX5, ZXDB, PRTN3, IFT70A, PITPNM3, MLNR, ZNF701, SCN4A, UNC5C, IQSEC2, EXOC6B, BMP8A, NFATC4, TRIM36, ANKS1B, PDE12, AGTR2, PIK3CA, CHPF, MS4A12, PRKCG,
TAS2R3, KCNH6, TESK2, TSBP1, SCN10A, ZKSCAN4, ACR, HSD17B6, ELF5, ST8SIA2, CNTN2, GPR135, CCNJL, SPATA17, MMP27, FFAR3, FOXB1, TOP3B, INSL5, ZNF343, H2AC4, ARID3A, TMEM41B, ZNF136, TEC,
OR1E1, KDM6B, CD101, COLEC12, ADRA1B, SEMA7A, CORT, GADD45A, GABRA5, ST3GAL1, NFKBIB, OR12D3, POU4F3, ELMO2, LOC100996750, YOD1, NDOR1, PI4KA, DFFA, HNF4G, UBFD1, OR2J2, LRCH1, IBSP, DRD1,
CES3, STXBP5L, TEX28, H3C7, ILRUN, SIGLEC8, RAB6B, ENTREP1, SLC30A4, ATP6V0D1, SOX1, H2AC11, IKZF3, DOC2A, USP29, KCNQ4, OMP, OVOL3, KIAA0408, PTPN21, TTC21B, SSTR2, SPICE1, RPS6KB1, BMP4,
TDRKH, SLC25A30, VN1R1, TBC1D15, ARID5B, PLA2G2F, ZNF471, GCM1, SPCS2, TJAP1, WNT11, RAD21L1, RAG2, KIAA0319, EPB41L5, MYCT1, SNAPC4, DNAAF8, VCPIP1, CA5B, EFHC2, CNTN5, PRKRIP1, ARG2, MORN1,
ATG2A, MC5R, ULBP1, ZNF234, ZNF232, CASP10, PHF14, OR2F2, SEC14L5, ADCY10, LATS1, GBX2, GFRA4, S1PR2, R3HCC1L, HCN4, PHF1, RGS16, TCP10L, NME8, OSGIN2, DIAPH3, IL1R1, UCP1, BTBD7,
ATP2B3, MTNR1A, CENPT, OR7E24, FUT1, GORASP2, IL22, LONRF3, ATG13, GCM2, SHANK1, ENPP1, SLC5A2, TRIM3, ZNF75D, ASXL3, ZNF550, CCNL1, RHD, HSPA13, CFAP68, E4F1, MYF5, GABRG3, CACNA1B,
TDP2, H2BC15, BUB1B, TCF15, KERA, MSI1, CNOT3, S1PR5, TENT2, SLC6A9, ZNF394, FN3K, IL17F, RGL4, COL19A1, SENP5, AMELX, TUFT1, VPS13B, BMP15, ASCL3, RNF103, TMEM143, KCNK10, TSPYL2,
ZNF8, ZNF362, ZNF14, UBE2O, TRMT61A, OR2B2, SYT13, PTPRN, NUCB2, TAS2R9, CPAMD8, KATNB1, DLX5, TAS2R4, CDK11A, KCTD5, NPAS1, KDM7A, MYEF2, SMNDC1, DNAI2, CYP4F11, KISS1, ST8SIA4, GJA9,
SRY, MAPRE2, RUNX1T1, POU6F2, APOBR, ADARB2, NKX3-2, GPLD1, ZNF132, TAS2R7, TPP2, CCDC33, ATF7IP2, ZNF391, GAN, PPP2R5B, NOTCH1, TBX6, SLC12A5, ZNF415, KCNJ10, CD2BP2, FBXL18, FZD1, ARHGEF7,
SEC24D, CBX4, GRIK4, ZSCAN2, FKRP, GPR12, BTN2A1, CABP5, ACTL8, PTPRS, CCR9, B3GALT1, MAG, TRPC6, RPE65, NXF3, COQ8B, ADAP2, PPP1R16B, GDAP2, OR7A10, CIBAR1, HTN3, HPSE2, MAGEB4,
SSTR5, KLK1, BRWD1, ZNF212, GNAT2, HNRNPC, SEC14L4, GRIN2B, ATXN3L, IL26, FGF16, GPER1, TRIB1, KCNN3, KCNB1, DDX42, CFAP46, DDX27, MAU2, CHRFAM7A, SPI1, ZNF423, ADRB1, ZNF548, ZSCAN26,
DENND4A, RUBCNL, ZNF141, WBP2, PRDM8, WBP4, H2BC14, MC3R, PPARA, MAIP1, HS3ST3B1, CCT8L2, FBXW10B, NSUN7, PAPOLB, ZNF287, DIPK2B, AKAP17A, CFAP44, LMX1B, CRYGB, TREML2, RAB30, TCEANC2, GRK1,
KCNA1, TLX1, NRXN3, TAC3, HSF1, GAGE8, SOX14, IL23A, NRCAM, TMC7, NOPCHAP1, MRPL18, ACOXL, CDKL3, CDK5R2, HCRTR1, OXT, TMEM156, DNAH2, RNF216, KCND1, KLHL26, GFPT1, SCAF4, TBC1D17,
TBX4, RNF122, ANKRD40CL, AGBL3, TUBAL3, NFE2L1, TBXA2R, ALX3, SCN11A, CFHR5, ZFPM1, TUT1, TNP2, SPAM1, LSG1, VAMP1, GNRH1, MTFR1, IL10RA, ADAM21, NAA16, CTAGE1, SYN3, TENT4A, TREH,
CPEB3, PHAF1, COL6A2, KRTAP9-9, DENND2A, PLCL1, ADCYAP1R1, ZNF749, ST7L, EGFL6, MAGEL2, CBFA2T3, RAB40A, OR2H1, GREM1, ADAMTS20, PTGDR2, PLEKHO1, GRM7, ARHGAP28, GID4, H1-1, EIF5A2, SPATA2, ZFPL1

Decreased expression (1000):
CRTAP, PCNA, UQCR10, CD81, SDHB, TIMM9, CCNB2, IARS2, PSMB8, PYGL, DDIT4, CDC20, MYC, GALE, STMN1, CCNA2, PSMG1, MSN, SUV39H1, DCK, UBE3C, OXCT1, PSME1, BACE2, PGM1,
MRPL19, KIF20A, PCBD1, ADI1, POLE2, PPA2, C1QBP, DLGAP5, HDAC2, HOXA5, GTF2A2, TOP2A, MSMO1, STUB1, LBR, BLVRA, CDC25B, FABP5, TSEN2, CD320, GTPBP8, RPA3, EZH2, LDHD, GLOD4,
DERA, LYPLA1, CRYZ, MRPS2, PCCB, NFKBIA, PARP1, COQ2, ANXA7, ELOVL6, MRPL12, C2CD5, SLIRP, NDUFA7, MAD2L1, TARBP1, CDK4, MRPS15, ITGB3BP, TMEM109, CBX3, NIPSNAP1, NIT2, CDK1, PUF60,
RSU1, INTS3, UBE2C, CDKN3, ABCE1, MRPS16, TFB1M, PBK, TACC3, NNT, LDHB, TMX1, AKR7A2, ASCC3, FKBP3, CENPA, S100A4, SIGMAR1, CREG1, CDCA3, GTF2H5, NIPSNAP2, PPP2R3C, TSPAN3, ADGRE5,
GSTK1, DSG2, CD58, ADO, RUVBL1, PAFAH1B3, YTHDF2, SYPL1, BST2, DDB2, TSPAN6, PSRC1, HSD17B10, PFN1, ACYP1, BIRC5, TUBB6, PDHB, BLCAP, ATP5ME, KIF14, RNPEP, LSM2, FPGS, APPL1,
FASTKD3, SLC25A46, RNF167, PMF1-BGLAP, EIF3I, FXYD5, S100A6, ASF1B, UROS, TIMM13, INPP1, RACGAP1, RLIG1, RTRAF, EBNA1BP2, S100A2, PLS1, GALNT11, DCTD, MGST2, PTGES, TRAPPC3, LPGAT1, ASAH1, PPIC,
NDUFB6, AURKA, RPL36, ALG6, COG2, RHOA, SH3D19, CDCA4, MRPS7, HMMR, TMEM50A, SSBP1, ATP5IF1, MRPL3, RAN, COMMD8, ENTR1, NUP133, CNDP2, IMPDH2, SUCLG2, LIMA1, NUSAP1, CCT7, LARS1,
IFITM2, ST6GALNAC2, LGALS3BP, LAMTOR2, HDAC1, NPC2, TXNDC9, DYNLT3, LRBA, RMI1, HERC6, RBBP4, SNRPE, JPT1, SNRPF, REEP5, GNG10, DCPS, NHP2, MAT2A, ORMDL2, HAUS4, ACOD1, CCNG1, FKTN,
DEPDC1, ARPC1A, SLC30A9, AGPAT5, SLC37A4, NELFB, PPP2R1A, ZDHHC6, SKIC8, FXN, NEDD8, PCMT1, PRKAG1, CTPS1, SPPL2A, TP53, PAXIP1, GTF2E2, MTHFD1, IFITM3, GCSH, DAG1, HNRNPA2B1, SERPINE2, COASY,
SNUPN, FIS1, ARL6IP4, ICAM3, LSM4, MCM3, ATP5F1D, ACP6, NDUFB2, ATP5MF, FAM216A, SYNE2, BUD23, FDFT1, SESN1, PARP4, SLK, PRMT1, ACY1, CDK7, PLSCR1, KIF4A, ANXA3, MPZL1, SDHC,
G3BP1, ARPC5, HNRNPF, TUBG1, PSMA4, FLOT2, NDUFA1, ECHS1, PMPCA, MAPK13, RPL36AL, ARF5, RPS6KA1, MRPL42, PGAM4, SKP1, MAK16, CHEK2, TGFBR2, BTBD1, KANSL1, WDR1, URM1, TASOR, CISD1,
LAGE3, GRSF1, NDUFA3, KYAT3, MECR, PLCB3, NDUFB1, GET3, S100A3, AFG3L2, MRPL58, UQCRQ, EDF1, RNPS1, RFK, STOML2, SRSF2, COPZ1, XPC, SNRPG, CDC123, NPM3, EIF4E, CHMP4B, S100A11,
OXSM, LSM7, TMEM165, PRPS2, TSPO, GADD45GIP1, CNIH1, PLK1, TMEM147, SACS, PFKP, PMS1, HSDL2, TMEM106B, CKS2, DECR1, APEH, CBR3, SCML2, ASPM, GGH, TM2D1, SUB1, SSNA1, ATP5PO,
SPTLC1, TRIOBP, ALDH9A1, MRPS33, WDR43, MRPS35, TIA1, NUDT6, MRPL39, SEMA4D, UBA3, GYS1, HEATR1, ZNF83, PRPF4, HADH, EPHB2, NDUFA8, PRDX4, MEMO1, PEBP1, NMI, DNTTIP2, ZNF185, PROS1,
HNRNPR, ADH5, SPDL1, COQ3, SNX24, GSTP1, TM9SF3, FERMT1, DBF4, TDP1, RPS26, PPP1R8, HMGN1, KDM1A, USP1, MRFAP1L1, RPL26L1, UQCRC1, SLC35A5, TMEM168, TCTN1, ATRIP, F2R, IARS1, TRIP13,
DHFR, SDHAF3, ALDOC, PPP2R2A, IGFBP6, ARL10, HAX1, COMMD10, ETFB, VIM, TRIM28, TAGLN2, SMYD2, GEMIN4, ACSL5, HOXA10, DHRS7, SLC25A13, IFIT5, MDH1, CUEDC2, CPNE3, ELAVL1, EMC6, PITRM1,
TROAP, APOBEC3C, TRMT5, CAPZA2, MRPL17, SLC39A1, SELENOF, ESD, KRCC1, TEX264, PLAGL1, CST3, ISCA1, RBMX, CEP55, LANCL1, PLGRKT, TMBIM4, TBC1D3G, BTN3A2, VKORC1, HYAL2, INTS13, PEX3, PIP4K2B,
ZNHIT3, AK4, ITGAE, SUPT16H, HARS1, ARPC1B, SRSF7, GRPEL1, MNAT1, CETN3, SNRPB, SACM1L, GCA, KDSR, ANAPC15, CKLF-CMTM1, DNAAF2, TWF2, RANGRF, EHBP1, SERPINB6, TSNAX, SGCB, POLR2F, CENPU,
CAPZB, ADGRG2, SRMS, POLR1A, EPRS1, RFC2, MRS2, NME4, ARL6IP5, THYN1, NEK2, NOP16, SRSF3, TMEM267, SNRPD2, DCPH1, TMSB4X, MEAF6, SEC23A, RPL39L, ATP13A2, TMED3, BZW2, RABGGTA, KRT10,
ETV4, RBBP7, PLEKHJ1, SHMT1, KIAA0586, SPG21, NCKAP1, CD151, DBR1, SRP9, HSD17B12, CCNI, COX5A, EIF4EBP1, HINT1, OAT, OSBPL8, DUT, NMU, NUCKS1, ATP5MC1, RSAD1, TMSB10, RPP38, PTPN13,
AGA, CNOT7, RPIA, UQCRC2, OAS1, ALDH3A1, RPL35, MRTO4, PIMREG, PSME3, VRK1, SEPTIN10, SCYL3, STX10, RNF4, ATP5MC3, PIK3R1, SULT2B1, SELL, GLB1, IPO4, SMYD5, IPO5, DPH2, ENOPH1,
RYK, HSD17B11, DNM1L, ZDHHC3, FUS, ATP5PF, NUP54, PPP4R1, LSM3, POLDIP2, XPO1, MICU2, GPSM2, SLC41A3, TAC4, MED28, CPVL, QDPR, CCNB1IP1, DTL, PAIP1, PRC1, TSKU, CTSC, FRG1,
TUBA1B, TCERG1, STN1, ADRB2, HNRNPDL, CKAP2, PDLIM2, IFRD2, ZBTB38, CLOCK, ACADM, SNX6, GNB2, CLPP, ASAP1, NR1D2, ACTR10, GEMIN2, G6PC3, SERBP1, MRPL23, SUMF2, FBXL5, ERH, SDHD,
NDUFB3, RBP1, PTCD3, TECR, MTCH2, NOLC1, ARGLU1, CNPY2, IMPA2, BZW1, POLR2I, COX7C, DDX46, TFDP1, RWDD1, BATF3, ATRAID, PCBP4, ANAPC5, STAT3, ATP5MJ, TUBA1C, RRAGA, CAPZA1, RDH11,
NME1, POLA1, MRPS30, KRT17, DMAC2L, TTC19, SLC27A5, MFF, CSTA, ENDOG, TUBGCP4, CSE1L, DDHD2, TIPIN, RBM3, B2M, SET, WDR12, PA2G4, UBE2S, GFUS, USP14, NPR2, CAV2, TTC27,
PRMT3, SMARCD3, SKAP2, C1GALT1C1, UBE2M, HNRNPK, PTTG1, IDH3A, TMEM11, DNPH1, APRT, KIF23, RPRD2, TOP2B, DHRS4, FSTL3, PSMB6, COA3, RAD23B, DEK, PRMT5, CENPS-CORT, CHMP6, TMEM222, MRPL15,
RAB11A, POLR3K, PHB2, SKIC2, TFB2M, GOLM1, SCML1, ICMT, LOC124905557, ATP5F1A, EFHD2, RBM23, RPS27L, TSEN34, WDR77, PSIP1, ZNF783, RCAN2, SLC25A11, ANP32E, LCMT2, TPX2, PHB1, URGCP, UBE2N,
THOC7, FAM174C, LDLRAP1, ATP5F1B, HEATR3, POLR2L, F8A2, HLA-DRB3, U2SURP, LRRC20, NEIL3, ZMYND11, DDTL, PPP1CA, SMC5, IL18, TIMM23, HNRNPD, IFITM1, EIF6, RHOT1, XPNPEP1, POTEF, LSM5, PDSS1,
EXOC5, LACTB2, PRCP, MCM6, MAP3K6, PTER, TSPAN4, EXOSC9, PAICS, RAI1, GNB1, BRIX1, TDRD7, TMEM38B, CDCA8, CSTF3, KIF11, COX6B1, PSMD8, MCUB, CDA, BICD2, RNF14, DCLRE1A, CCT3,
MEPCE, SLC25A24, CEBPZ, TNFRSF10B, TRPC1, MRPL44, OSGEPL1, TNFAIP8, STOM, CAPRIN1, HMGN4, SNX17, FGFBP1, TARBP2, LOC112694756, MST1R, COX17, ARHGDIB, ADD1, PHC2, SPCS1, CKAP5, TAX1BP3, CAMLG, DHRS11,
FASN, NCBP2, PYROXD1, DENND2D, ATOX1, NDUFS5, UBP1, LAMC1, TSPYL1, CAB39, TXN2, UBE2G2, PXMP2, RWDD2B, DNAJC9, KIF2C, QARS1, CYTL1, RNF103-CHMP3, NPLOC4, MRPL24, CDC25C, PEX10, CS, TRIP6,
CCT6A, WASHC4, TRAPPC12, SERPINB1, MCMBP, YWHAB, SEPHS1, SMARCD2, MVP, CRLF3, HACD1, AIMP2, POLA2, TMEM33, RETSAT, TEX10, TMBIM6, PLIN3, TXLNA, PGRMC1, HIGD1A, TRIAP1, UGCG, DSN1, PRNP,
MYL12B, RXYLT1, MPHOSPH9, MPV17, EIF4G3, ITPA, COQ8A, URB2, ERCC6L, FBXO5, COX7B, SLTM, GET1, NDUFB11, NUP93, PSPH, PDGFC, AK2, ZZZ3, RPRD1A, DGUOK, OXLD1, COX16, ENTREP3, NAT10,
NOP56, SCGB1D1, ATF5, BCL7B, COQ4, GZMK, SOX15, TIGAR, SF3B3, XRCC5, LAPTM4B, TRIM6-TRIM34, NDUFS7, UXT, PFAS, CAPNS1, NEK9, CLIC4, ACSF2, KYAT1, RAB5B, ELP5, KIF20B, GLCE, CSK,
SNX10, CDC23, MAT2B, NLRP2B, TBCA, TTK, GART, GATD3, FBXL2, ALDH1A3, NACC2, VAMP3, LY6E, SLC25A40, TPGS2, RPL11, EMID1, COMMD3-BMI1, POLE3, CLUH, SPINK2, HSPBP1, CIRBP, GSTA4, CCL19,
TYR, RPS15A, SCCPDH, PM20D1, SNRPA, HERC5, LSM1, GUK1, POLR2K, POLG2, RMDN1, NOL8, ITGB5, ADSL, MSRA, PUM2, DYNLL1, TRIP10, ECHDC1, UTP20, NUP85, SKIC3, TMEM43, DARS2, PRKAR1A,
NOC3L, PCF11, TSPAN14, JAK1, TBC1D2, TMCO1, AASS, PPP1R14B, PPP1CB, DTYMK, TCFL5, PFDN1, CMTM6, CDK2AP1, DIAPH1, DHTKD1, SELENOW, COLGALT1, NCAPG2, HACD2, TM7SF3, TRIM32, UBE2E1, LASP1, LANCL2,
ARPC3, PPP3CB, PTGDS, TWF1, AKR1B1, EIF3B, MZT2B, TUFM, NEK7, LOC107986346, NUP43, NDRG3, MRPL16, IPO7, ILK, LYSET, IVL, PDCD5, YWHAQ, ACOT9, HMOX2, MYCBP, ZDHHC18, APOO, DRAP1,
SPC25, RAB7A, SRSF9, MMS19, ANP32B, MTG1, ERLIN1, ANAPC1, IDI1, UBB, SPAG7, PCYOX1, INSIG1, TRAPPC4, ETV1, GLRX3, HNRNPH2, SLC16A4, ZNF226, H2AZ1, BLOC1S1, USP33, VPS28, ITGB1BP1, KIF18A,
ZNF274, NOP14, UQCR11, PLAT, ASH2L, SEPTIN7, WDR3, PFKM, MIS18A, KIF15, AIMP1, ACTG1, CDC7, BAZ1A, SGPL1, DECR2, MBIP, GMPR2, CENPE, CHPT1, SLURP1, SLCO1B3, PPM1F, CAAP1, PGLS
